# Atoh1 (DataSet_11_010)

Organism: Mus musculus
Source: KnockTF
Method: differential expression after knockdown or knockout of a transcription factor or cofactor; direction is not given

Most changed genes, in the source's order (500):
Egln3 Bst1 Pmp22 Enpp3 Slc13a1 Ada Gda Tff3 Fam3b Slc2a2 St3gal4 Slc15a1 Emp1 Ace2 Papss2 Dpep1 Reg1 Zg16 Clec2h Slc40a1 Usp18 Mbl2 Rbp2 Me1 Chgb
Ca2 Cyp3a13 Lgals3 Sec24d Leap2 Spink4 Aqp7 S100g Krt20 Apoc2 Cd55 Pck1 Slc6a20a 2010106E10Rik Egr1 Cyp3a11 Cox7a1 Cyp4f14 Slc51a Fn1 Cyp1a1 Gip Gzma Slc26a6 Mogat2
Cyp2d26 Treh Iyd Fcgbp Ccl6 Dusp6 Slc46a1 Cidec Ifit1 Apoa4 Gdpd2 Nat8 Lyz1 Egr2 2010003K11Rik Mep1b Acot9 Cyp2c29 Slc47a1 Rhod Hsd17b6 Abhd3 Lgr5 Pdzk1 Fmo5
Eif2s3y Mgat4c Slc2a5 Cyp2c65 Apoc3 Slc7a9 Mafb Lipa Rdh9 Cyp2e1 Nupr1 Cyp3a25 Gde1 S100a6 Cyp2b10 Duoxa2 Lyz2 Cyp2c55 Trim15 Npl Pmm1 Erdr1x Cd36 Dhrs1 Synpo
Clca1 Slc46a3 Fosb Upp1 Mttp Sult1b1 Xdh Mme Ggt1 Arg2 Eci3 Cst6 Slc5a4a Tmem140 Gzmb G6pc1 Sgk2 Ptprc Guca2b Rhoc Slc37a2 Lama3 Ace Aspa Ddx60
Akr1b7 Creb3l3 Sgk1 Tac1 Tm6sf2 Ugt2b5 Anpep Tspan6 Scin Sult2b1 Sdcbp2 Acaa1b Rhox4b Enpep Got1 Bex1 Rfk Lct Akp3 Cdr2 Gsn Gcg Ern2 Sec23a Tmem37
Tgfbi Igsf9 Neurog3 Hsd17b2 Ccl5 Il33 Agr2 Asah2 Cdkn2b Slc25a24 Sulf2 Bnip3 Gpt Tnfrsf21 Hck Ceacam10 Spns2 Slc25a45 Slc5a1 Ncoa4 Apoa1 Mpp1 Tlcd2 Ca4 Ms4a8a
Slc41a2 Pcyt1a Dgat2 Fgl2 Sectm1b Adh4 Basp1 Gsta4 Aldh1a7 1810055G02Rik Mall Srgn Il18 Ehbp1l1 Ckmt1 Slc14a1 Anxa2 Slc4a7 Slc6a8 Cyp2c68 Aldh1a1 Ugt2b38 Slc3a1 Mki67 Rgcc
Ms4a10 Heph Cenpe Hkdc1 Rab30 Oasl1 Fstl1 Ehhadh Reg3g Samd8 Ces2e Neurod1 Gstk1 Parp12 Cebpz Airn Ltb4r2 Trip6 Mocos Cd3g Ccng2 Srxn1 Ung Slc5a11 Phldb2
Reg3a Capg Lpcat3 Cyp2d22 Smarcd3 Iffo2 H2-Q2 Cybrd1 Tubb2b Gcnt3 Myzap Prss30 Snhg5 Cideb Cgref1 Agr3 Fabp6 Trp53inp2 Ube2l6 Gkap1 Cenpk Tcof1 Gsta2 2700099C18Rik Acot12
Gch1 Nop56 Apob Fuca2 Slc22a4 Rasl11b Ptpre Bcl11b Sowaha Pls1 Hpgd Fam3c Ascl2 Klrd1 Alox5ap Tph1 Ifitm3 Pdgfc Hells Trpv6 Pla2g12b Slc23a2 Entpd5 Serpinb1a Cpeb4
Sucnr1 Kalrn Dusp1 Nkx2-2 Fabp1 Acvr2b Pold1 Zbp1 Pfkp Ank Sycn Ces1f Map7d1 Ptprr Ndc80 Cbr3 Gnl3 Lpgat1 Nop58 Edn1 Slc27a4 Asb11 Scoc Cnn3 Acox1
Fbln1 Soat2 Ifi27l2b Tm4sf4 Chga Kif23 Wnk4 Ctsc Rac2 Foxa3 Zcchc7 Entpd7 Fas Il13ra1 Bpnt1 Ugdh Rnd2 Taf1d Tmem106a Bmx Pdlim2 Pcsk6 Prim1 Mis18bp1 Ccnl1
Gas5 Bcl2l15 Ncapg Slc7a7 Gpr155 Secisbp2l Plekhf1 Ethe1 Nfix Pygl Abcg5 Plekhb2 Acad11 Atr Apobec1 Xylb Ephx2 Cyp4b1 Slc2a9 Tmbim4 Slc67a1 Gng12 Ccdc71l Gnpda1 Tmprss15
Acsl5 Zfhx3 Cmbl Cda Reg3b Pcdh8 Hagh Phip Creb3l2 Proz Clca2 Depdc7 Tcf19 Pls3 Tcn2 P2ry6 Slc34a2 Ppan Cdhr5 Zfp704 Cldn4 Crot Slc31a1 Trmt1 Pole
Reg4 Spib Nop14 Rasa3 Adap2 Hnf4g Smc4 Arid5b Cit Cystm1 Pla2g5 Pfkfb3 Il15 Abcg2 Acot4 Rif1 Zfp612 Zwilch Sox4 Gstm6 Bmp8a Trim31 Metap1d Ror2 Pdk4
Clrn3 Axin2 Max Sprr2k Il10rb B3gnt3 Tmem19 Slc13a2 Cep70 Ndfip2 Ifitm2 Smoc2 Dnase2a Sgpl1 Aspm Nucleolin Slc35a5 Ttc39c Ccnd2 Iigp1 Net1 Cyp2j6 Pola1 Prelp Abcc2
Psip1 Eri2 Gsr 2410002F23Rik Noc2l Zfp932 Sec16b Mgst3 Dek Gramd2b Azin1 Ndfip1 Tmem106b Rrp1b Gar1 Smyd2 Pstpip2 Slc35f5 Ttr Lmbrd1 Dnase1 Ofd1 Bche Kcnn4 Incenp
Sc5d Ccdc77 Myo5c Ift74 Nr2e3 Haus3 Mettl1 Hmga2 Fnbp4 Spice1 Bmp2 Slc1a5 Smo Cdkn1a Lyar Ephb3 Stx12 Cenph Haus6 Pus7 Shcbp1 Efnb2 Tesk2 Pepd Nr4a1
Rfc1 Nr1i3 C2cd2l Vnn1 Cd3d Orc6 Nup210 Prdx5 Ahnak Casp6 Tmigd1 Fbxo8 Slc26a3 Gpn1 Iqgap2 Gstm3 Trim28 Tmem9b Dock8 Timeless Aqp4 Esf1 Ppp1r14c Prom1 Bub1
